Organism: Homo sapiens
Source: Harmonizome dataset Carcinogenome Chemical Perturbation Carcinogenicity Signatures
Set type: small molecule perturbation
Association: gene-small molecule perturbation associations by differential expression of gene following small molecule perturbation
Measurement: gene expression by L1000 assay

Increased expression (22):
MAPKAPK5 RELB PPP1R13B LOC122526780 MOK SATB1 LCN2 CCNA1 P4HTM PPARG IKZF1 TREM1 EVL SLC27A3 KCNK1 PRKCH RAB21 GATA3 BPHL KLHL9 NPDC1 RRAGA

Decreased expression (20):
- ZNF586 (zinc finger protein 586)
- OXA1L (OXA1L mitochondrial inner membrane insertase)
- GNAS (GNAS complex locus)
- FBXL12 (F-box and leucine rich repeat protein 12)
- SLC7A5 (solute carrier family 7 member 5)
- TUBB6 (tubulin beta 6 class V)
- CNDP2 (carnosine dipeptidase 2)
- PLK1 (polo like kinase 1)
- TRIB3 (tribbles pseudokinase 3)
- DDIT4 (DNA damage inducible transcript 4)
- C2CD5 (C2 calcium dependent domain containing 5)
- KDM3A (lysine demethylase 3A)
- CHMP4B (charged multivesicular body protein 4B)
- PCNA (proliferating cell nuclear antigen)
- TIMM9 (translocase of inner mitochondrial membrane 9)
- MVP (major vault protein)
- CAB39 (calcium binding protein 39)
- PPP2R5E (protein phosphatase 2 regulatory subunit B'epsilon)
- HMG20B (high mobility group 20B)
- ERBB2 (erb-b2 receptor tyrosine kinase 2)

Gene list: CRCGN010_HEPG2_24H:C07
1-phenyl-2-thiourea 40.6 um perturbation at 24 h in HEPG2 (Carcinogenome)
